# GPR180

Organism: Homo sapiens
Source: CM4AI KOLF21J CRISPRi Gene Perturbation Atlas, Harmonizome

Up-regulated genes (252):
AANAT, ACP1, ACP5, ADAM7, ADAP1, AKR1D1, ALDH3A2, ANGPTL6, ANXA10, ANXA8, AOC3, API5, APOB, ARFGEF1, ASB12, ASIC3, ASPH, ATPAF2, AWAT1, B3GNT8, BRINP3, C11orf52, C22orf42, CACNA1E, CASQ1,
CCT6A, CD209, CD320, CD69, CD8B, CD96, CDC14A, CDH26, CEACAM5, CEBPG, CELA1, CELF6, CFAP97D1, COL15A1, CPED1, CPNE4, CTF1, CTRC, CTSO, CTXN2, CYP26B1, DCST1, DDHD2, DDTL, DDX46,
DENR, DGUOK, DISP2, DNAAF8, DNAJC30, DNASE1L2, DRC5, DSEL, DSPP, E2F3, ECH1, EFCC1, EIF4E1B, ELOVL3, EMILIN1, EPHA2, EPPIN, EPSTI1, EVI2A, FAAP24, FABP12, FAM107A, FAM131C, FAM184B, FDXACB1,
FEN1, FOXA1, FOXD1, FRG2C, FRK, GAB3, GAD1, GADL1, GATA5, GDPD5, GDPGP1, GEMIN8, GJA4, GJA9, GNAI1, GOLGA6D, GOLGA6L7, GPR150, GPR27, GREP1, GRIP2, GSTM5, GUCY2D, HACE1, HES2,
HIGD2B, HMX1, HNRNPA1L2, HSPA1L, ISCA2, ISL2, ITGAD, ITGAL, KCNIP3, KLK4, KY, LCN15, LHX1, LMX1A, LMX1B, LRRC38, LRRC63, LSMEM1, LTB, LY96, LYPD5, MAEA, MAX, MBIP, MCEMP1,
MEIS2, MEX3A, MFGE8, MFN2, MNMIP1, MOG, MOK, MS4A15, MTFP1, MTMR7, MUC5B, MYBPHL, MYLK2, NAP1L5, NCAN, NCCRP1, NCKAP5, NIM1K, NKPD1, NKX2-2, NLRP11, NLRP8, NMBR, NMRAL1, NRIP3,
NXPE4, OC90, ONECUT3, OPRK1, OR13A1, OR2W3, OR52N4, OR52N5, ORM2, PANO1, PARP3, PASD1, PCDHA2, PCDHAC1, PCDHB6, PCDHB9, PCDHGB2, PHKA2, PKDREJ, PLXNA2, PNLDC1, POF1B, POU3F2, PRCD, PRDM8,
PRR18, PRSS33, PTGER1, PXT1, RAB13, RAET1G, RANBP10, RAX, RFPL3, RGS20, RGS4, RHCE, RNASE10, RNASE6, RPH3A, RRM2, RTRAF, S100B, SCNN1D, SEC14L3, SEPSECS, SERF1A, SERPINB8, SERPINI2, SERTM2,
SH3GL2, SHOX2, SHROOM1, SIX2, SLC25A5, SLC5A8, SMARCA4, SPATS1, SPDYE9, SPNS3, STAB2, STOX1, STRC, SURF6, SYT5, TBC1D3I, TBCK, TEX38, TGM1, THRSP, TLX3, TMED6, TMEM191B, TMEM88, TMEM89,
TMPPE, TMPRSS15, TMTC4, TNN, TPSD1, TRIM73, TRPC6, TTBK1, TTC24, TUBA3D, TYMP, UBALD1, UBXN7, UQCC4, UROC1, USH1G, USP49, UTS2B, VN1R2, VSTM1, VWA3B, WAC, ZBTB42, ZCCHC8, ZNF319,
ZNF436, ZRANB1
